Compound: urapidil
Species: Homo sapiens
Database: DSigDB
Evidence: expression signature from Connectivity Map microarrays

Down in HL60 cells (12):
- ANKRD12 (ankyrin repeat domain 12)
- EEF1E1 (eukaryotic translation elongation factor 1 epsilon 1)
- HSP90B1 (heat shock protein 90 beta family member 1)
- MCL1 (MCL1 apoptosis regulator, BCL2 family member)
- NUCKS1 (nuclear casein kinase and cyclin dependent kinase substrate 1)
- PGK1 (phosphoglycerate kinase 1)
- PMCH (pro-melanin concentrating hormone)
- RAB2A (RAB2A, member RAS oncogene family)
- RPAIN (RPA interacting protein)
- SLC39A8 (solute carrier family 39 member 8)
- UTP18 (UTP18 small subunit processome component)
- WSB1 (WD repeat and SOCS box containing 1)

Up in PC3 cells (21):
CANX, CLIC4, RDX, TMED2, PHLDA1, SCAMP1, PTP4A1, TAF9B, SLC16A1, SEC23A, UBE4B, SKP2, NOTCH2, PXN, PRP4K, YWHAE, FKBP1A, ATP6V1A, ATM, DDX3X, SRPK1
